# glimepiride-2154

Organism: Homo sapiens
Source: Harmonizome dataset CMAP Signatures of Differentially Expressed Genes for Small Molecules
Set type: small molecule perturbation
Association: gene-small molecule associations by differential expression of gene following small molecule perturbation
Measurement: gene expression by microarray

Increased expression (99):
KLHL36, CREM, CD300A, SLC15A3, ADAMTSL4, PDXK, CCN3, NIPAL2, IRF2BP1, DBNDD1, MFAP3, GPR3, PHLDB1, SLC66A1, RAB6B, MGLL, MAP4, TMEM140, XPNPEP1, NAB2, SIGLEC7, SUPT6H, DNAJA4, ANK3, SLC19A1,
SEMA4G, S100A1, PLAC4, EXOSC2, AQP9, CTRC, LTBP1, CRTC1, HPX, FBXO2, CYP2B6, IFI6, AURKA, IL2RA, PRKAR1B, AFF4, HLA-DRB1, KDM8, TACR2, CXCR3, GAL3ST4, TMC7, CSNK1G1, PTGS1, ZNF862,
FCAR, TSKS, ZNF276, ENG, CACNA1I, ENTPD3, PIK3R4, TSPAN14, WFDC8, RNASE3, SMURF1, DNAJC4, F2RL3, SYN2, FLRT1, CACNG1, TCF3, GABARAPL1, AMN, MTRF1L, SLCO2B1, PLSCR3, KHDRBS1, ZC3H7B, COL10A1,
GPRC5C, TGM2, IGHA1, CASZ1, KCNS1, LIN7B, PKD2L1, FANCA, SLC35A2, FAM110B, HNRNPA3P1, SPON1, PLXNA3, SAMD4A, WRAP53, PTPRB, LTA, RIPOR1, VCAN, MED25, SULT2B1, INHBA, OR3A3, NNAT

Decreased expression (99):
ACAD10, ADAMTS5, ALKBH4, APBB1IP, ARSB, ASTE1, ATAT1, ATP8B2, B4GALT2, C11orf68, CAND2, CAPN5, CDA, CHM, CYP17A1, DGAT1, DNAJC3, DNMBP, DNMT3B, EGR2, ERN2, FBP1, GAMT, GID4, GNG7,
GRIP2, GSR, H2AC14, H4C4, HYAL2, IFT46, IL22, ISOC2, KIAA0586, LATS1, LOC729164, LRP3, MANSC1, MCTP2, MKS1, MTMR12, MUL1, MX1, MYOZ3, NAA80, NDE1, NFKBIL1, NPFFR1, NRBP1, NTSR1,
OR12D2, P2RY6, PADI1, PAFAH1B3, PAK1, PLCB3, PLTP, PMP22, PODNL1, POR, POTEKP, RAB17, RAB23, RAB3A, RAC3, RANBP17, RAP1GAP2, SIGIRR, SIL1, SLC25A23, SLC3A1, SLC67A1-AS, SMA4, SMPD2, SNAI1,
SOX12, SP4, SPR, TAGLN, TCTN1, TCTN2, TFF2, THEM6, TMEM120B, TMEM53, TNFRSF14, TRIM25, TRIM36, TRIM45, TSPAN5, TUBA4B, UNC93B1, URM1, YY2, ZC2HC1A, ZIM2, ZNF528, ZNF747, ZNF787
